Organism: Homo sapiens
Source: Enrichr library LINCS L1000 Chem Pert
Set type: genes differentially expressed after treatment with a drug or compound
Resource: https://clue.io/

Up-regulated or higher (14):
ASF1B, ATF4, BAIAP2, BCL2A1, BEND5, CCND2, CD3G, CYP2A7, DGAT1, HTR5A, PNP, TCTA, ZNF148, ZSWIM8

Down-regulated or lower (7):
CPNE3, TFDP1, KXD1, ESS2, ABHD2, RFC2, GFI1B

Set: CPC005 MCF7 24H-ly-294002-10.0
